Organism: Homo sapiens
Source: Harmonizome dataset Carcinogenome Chemical Perturbation Carcinogenicity Signatures
Set type: small molecule perturbation
Association: gene-small molecule perturbation associations by differential expression of gene following small molecule perturbation
Measurement: gene expression by L1000 assay

Increased expression (53):
- NOTCH1 (notch receptor 1)
- ABCC5 (ATP binding cassette subfamily C member 5)
- ATP11B (ATPase phospholipid transporting 11B (putative))
- E2F2 (E2F transcription factor 2)
- ANO1 (anoctamin 1)
- DENND2D (DENN domain containing 2D)
- RELB (RELB proto-oncogene, NF-kB subunit)
- INPP4B (inositol polyphosphate-4-phosphatase type II B)
- STK10 (serine/threonine kinase 10)
- DYNLT3 (dynein light chain Tctex-type 3)
- DYRK3 (dual specificity tyrosine phosphorylation regulated kinase 3)
- MLLT11 (MLLT11 transcription factor 7 cofactor)
- TESK1 (testis associated actin remodelling kinase 1)
- PPARG (peroxisome proliferator activated receptor gamma)
- ZFP36 (ZFP36 zinc finger CCCH-type)
- PRR15L (proline rich 15 like)
- CYCS (cytochrome c, somatic)
- CHN1 (chimerin 1)
- CEP57 (centrosomal protein 57)
- SH3D19 (SH3 domain containing 19)
- FIS1 (fission, mitochondrial 1)
- SLC75A1 (solute carrier family 75 member 1)
- CORO1A (coronin 1A)
- VGLL4 (vestigial like family member 4)
- GNA15 (G protein subunit alpha 15)
- NPDC1 (neural proliferation, differentiation and control 1)
- CYB561 (cytochrome b561)
- SOCS2 (suppressor of cytokine signaling 2)
- RAB21 (RAB21, member RAS oncogene family)
- EPHA3 (EPH receptor A3)
- DCUN1D4 (defective in cullin neddylation 1 domain containing 4)
- NADSYN1 (NAD synthetase 1)
- MSH5 (mutS homolog 5)
- FCHSD2 (FCH and double SH3 domains 2)
- RAB11FIP2 (RAB11 family interacting protein 2)
- AKIRIN1 (akirin 1)
- LAMB3 (laminin subunit beta 3)
- PIGB (phosphatidylinositol glycan anchor biosynthesis class B)
- COL17A1 (collagen type XVII alpha 1 chain)
- FBXL6 (F-box and leucine rich repeat protein 6)
- VIL1 (villin 1)
- MICAL1 (microtubule associated monooxygenase, calponin and LIM domain containing 1)
- MAPKAPK5 (MAPK activated protein kinase 5)
- PAF1 (PAF1 component of Paf1/RNA polymerase II complex)
- ARFGAP1 (ARF GTPase activating protein 1)
- GJB1 (gap junction protein beta 1)
- GDF7 (growth differentiation factor 7)
- SLC26A6 (solute carrier family 26 member 6)
- SDC1 (syndecan 1)
- FAM168B (family with sequence similarity 168 member B)
- GPX4 (glutathione peroxidase 4)
- CRTAP (cartilage associated protein)
- LINC02762 (long independently transcribed non-coding RNA 2762)

Decreased expression (65):
CCNB1, DUSP6, LDHD, MRPS2, DHRS7, ADI1, THAP11, HMGCS1, KDM3A, PCNA, ARFIP2, DNAJA3, HLA-DMA, ST6GALNAC2, ATP6V1D, CD320, MAPK13, TCTN1, YME1L1, ERC2, HSPA8, HEATR1, ALDH1A1, WASHC4, TLCD3A,
DDX3Y, CASP7, SNX11, FASTKD5, SUPV3L1, MLYCD, GATC, NUP155, TTC33, KCND1, TMEM186, TENT2, AACS, NRSN2, ISCU, CD36, PNPLA3, ICAM3, DDX47, TNFSF12-TNFSF13, ALG12, WDR70, FOS, PARG, NALF2,
RNASE2, PPL, OSMR, CRIP2, PDZD2, NLK, TAF7, TRIM38, IBTK, CCNT1, CRYAB, ERAL1, S100A12, KCTD14, TMEM214

Gene list: CRCGN008_HEPG2_24H:F11
DMSO perturbation at 24 h in HEPG2 (Carcinogenome)
